BRD-K42918627_GSK-2126458_SKBR3_3_h_3.33_um
Homo sapiens, Harmonizome dataset LINCS L1000 CMAP Signatures of Differentially Expressed Genes for Small Molecules

Set type: small molecule perturbation
Association: gene-small molecule associations by differential expression of gene following small molecule perturbation
Measurement: gene expression by L1000 assay

Increased expression (78):
KLF4, RNASE1, 1060P11.3, PIGB, CCL20, ATF3, PDGFRL, CENPU, FABP4, HMOX1, CDKN1B, GADD45A, TNFAIP3, H2AC6, HBP1, SGCE, RGS1, IER5, WEE1, CD36, PHLDA1, GPR37, CLDN4, GUSBP3, BAMBI,
DUSP1, ZNF217, RND3, NIBAN1, ADIPOQ, MFAP5, STK17A, SFRP1, CAV1, MXI1, EDN1, IER3, TOM1L1, TXNIP, ZFP36, SAT1, FGD6, PLIN1, RHOB, EMP1, AREG, KRAS, NFKBIA, PLEKHF2, LXN,
KLF6, CA1, GSN, TICAM1, SLC26A3, TSC22D3, SYBU, OSER1, HLA-DQA1, BIRC3, TES, PRKAR2B, CCL2, UBE2B, SLC35A3, MAFF, CRABP2, PHLDA2, CXCL12, CEP15, CDKN1A, FOXO3, PCLAF, CCNG2, BZW2,
TPBG, DLK1, FTH1

Decreased expression (41):
ABAT, AEBP1, ALDH1A1, ALDOB, APP, BCHE, BHLHE41, CCND1, CD24, CDC25A, CLDN10, COG2, CRISP3, CTPS1, CTTN, DHCR7, DUOX2, FASTKD5, FDFT1, FLRT3, GATA2, GATM, GPRC5B, GSTP1, HSPA1A,
IGHM, INPP5A, INSIG1, JAG1, LCN2, LTF, NDP, PODXL, PPP1R3C, PTGDS, RRP1B, SCGB1A1, SLC47A1, TCF4, TNS3, TSKU
